Gene set: HCAR1 knockdown 96h MCF7
Species: Homo sapiens
Database: Enrichr library L1000 Kinase and GPCR Perturbations
Set type: genes differentially expressed after knockdown, knockout, mutation or overexpression of the named gene
Resource: https://clue.io/

Up-regulated or higher (300):
ABHD18, ACKR5, ACTL8, ADGRE5, ADGRG1, AKIRIN1, ALDOA, AMELX, ANKRD26, AP4E1, ARFGAP1, ARHGEF1, ARMCX4, ATXN3, BBS10, BCL2L13, BCO1, BIN3, BLZF1, BTG4, C14orf93, C19orf73, C22orf46P, CABP2, CABYR,
CATR1, CBFA2T2, CBX8, CCDC82, CCL2, CCL7, CCNA1, CCR3, CCT2, CDH8, CDH9, CELF3, CEP135, CEP152, CEP295, CFAP74, CHAT, CHEK2, CHRNA10, CHST5, CISD1, CLCA3P, CLUL1, CNR1, CNTN5,
COLQ, CRHR1, CRYBA1, CSHL1, CSN2, CSNK1G1, CTNS, CYP2B6, DDIT3, DDIT4, DDN, DDX50, DELEC1, DENND1A, DISC1, DMC1, DNAJC1, DNALI1, DNASE1L3, DPYSL4, DRC3, DRD2, DRD5, EDEM2, ELAVL3,
EMX1, ERN2, FAM204A, FAM224A, FBXL15, FBXO4, FBXW11, FGD2, FHIP2B, FKBP14, FKBPL, FLJ11292, FMO3, FOXB1, FOXD2, FOXD3, FSCN2, G6PC2, GCK, GHRHR, GLRA1, GLRA3, GMEB2, GNRH1, GPR137,
GPR162, GREB1L, GUCA1A, H2BC12, HCG4B, HECW1, HFE, HK3, HOXA2, HOXA5, HPS5, HRH4, HTR1A, IDH2, IFNA14, IFNA7, IGF1R, IL22, INHBC, INPP5K, INSIG1, INTS3, ITGB6, IVD, JAG2,
KCNA4, KCNJ2, KCNV2, KNG1, KNOP1, KRT38, KRTAP1-3, LAP3, LINC00837, LINS1, LIPA, LIPE, LMF2, LMO7, LMTK1, LOC100127886, LOC100505960, LOC257152, LOC729164, LOC730227, LRFN3, LTA4H, MAGEL2, MAP2K7, MAPKAPK5-AS1,
MATCAP2, MCAT, MINAR1, MLLT10, MLNR, MMP24, MON2, MRPS10, MSL3, MTM1, MYH1, MYH7, NAA35, NCOR2, NDUFAB1, NDUFAF5, NEBL, NECAB2, NKX2-2, NME7, NPFFR1, NPHP1, NR2F1, NUDT7, OR2F2,
OR3A1, OR6A2, P2RX2, PAFAH1B1, PAPPA2, PCDHA9, PCID2, PCSK2, PDE4DIP, PEX12, PGS1, PIK3R5, PIWIL1, PLCXD1, PLPPR2, PODNL1, POGZ, POLG, POLR1HASP, POLR3F, PPA1, PPM1D, PPME1, PPP1R3A, PPP5C,
PQBP1, PRDM9, PRO2012, PSG3, PTGER1, PTH, QKI, RAB11FIP3, RAD21L1, RARS2, RASAL2, RAVER2, RAX, RBP4, RFPL1, RIOK3, RNF25, RNPS1, RPGRIP1L, RPL32, RPL7, RPL7A, RPS2P45, RPS3, RPS6KA6,
RREB1, RRP8, RUNX1, RXFP3, RXRG, SCAI, SCARB1, SCO2, SCRN3, SCTR, SHANK2, SHCBP1L, SIGLEC7, SIM1, SIRT3, SIRT7, SKIC8, SLC16A1, SLC1A7, SLC22A13, SLC24A1, SLC27A3, SLC31A2, SLC39A1, SMPD2,
SOCS7, SP4, SPOCK2, SPP1, SUGP1, SULT1E1, SYCE1L, SYCP1, SYMPK, SYT12, TAAR2, TAF7L, TAS2R16, TAS2R3, TAS2R7, TBC1D31, THRB, THY1, TIGD6, TIPIN, TM4SF5, TMEM132A, TMEM183A, TMEM212, TMEM70,
TMEM8B, TRD, TRIM3, TRIM52, TSHB, TSR1, TTC33, TXK, VHL, VPS50, VPS53, WDR25, WNT6, YME1L1, YWHAH-AS1, ZFP69B, ZNF205-AS1, ZNF224, ZNF277, ZNF280D, ZNF355P, ZNF41, ZNF507, ZNF710, ZZEF1

Down-regulated or lower (300):
AARSD1, ABHD6, ABLIM1, ADAM20, ADAP1, ADCK2, ADORA1, AGAP2, AGK, AGO1, AKAP6, AKT2, AMFR, AP1B1, API5, APPBP2, ARHGAP1, ARID4B, ARPIN, ATG13, ATP1B2, AUNIP, AVPR2, BAHD1, BCL7B,
BFSP2, BZW1, C2CD5, CADM4, CBX5, CCDC70, CCKAR, CCNE1, CCZ1, CD300C, CD36, CEBPE, CEBPZ, CENPC, CEP250, CHD1, CHMP4A, CHPF, CHRM4, CHRNA4, CLASP2, CLDN16, CLEC11A, CLGN, CLIP2,
CLPB, CLSTN1, CMTM6, CNOT3, CNTNAP1, COG4, COL11A1, COL18A1, COMMD9, CREB1, CRX, CTIF, CUL9, CYP3A43, CYP4F8, CZIB, DCAF15, DGKE, DHFR, DHRS12, DHRS7, DHX32, DICER1, DNAJC16, DNMT1,
DNTTIP2, DPY19L1P1, DRP2, DSG2, DUSP3, EDA2R, EFCAB14, EFNA2, EMC8, ERAP1, ERBB2, ERH, ETV1, EXOSC4, FBXL5, FGF17, FGF18, FGL2, FOSL1, FRAT1, GALR2, GET1, GIT2, GLOD4, GNPTAB,
GPR50, GPX2, GPX4, GRIA3, GSN-AS1, GTF3C5, GUCY2D, H2AX, H2BC14, H3C1, H4C13, HADHA, HDGFL3, HES2, HEXIM1, HNRNPDL, HOMER2, HROB, IFT22, ILK, INS, INSRR, IPO8, IPO9, IRF9,
ITGB5, ITSN2, JAK2, KDELR2, KDM3A, KHNYN, KIF25, KIR2DS2, KLHL21, KLHL23, KLHL29, KPNA4, KRT35, LBR, LIMK1, LMNB2, LOC100130331, LRRC40, LSM14A, LUC7L2, LYN, MADCAM1, MAN1A2, MAP3K9, MAP4K5,
MAPK9, MARK2, MATN3, MAU2, MAX, MC1R, MCM3AP, MED16, MKRN7P, MNAT1, MPL, MRPL19, MTA2, MTSS2, MUSK, MYH14, MYL12B, MYLK, NASP, NBR1, NCOR1, NDUFA9, NECTIN3, NEUROG3, NF1,
NFATC3, NMBR, NMRK2, NNT, NPAS3, NRG2, NUDT1, NXF1, OR2H2, OTOF, PARL, PAX1, PCSK7, PEX13, PFKFB1, PFKFB2, PGAM2, PGAP6, PGPEP1, PHOX2A, PIGC, PLA2G5, PMS2P3, PNMA3, POLD1,
PPIG, PPP1R8, PPP2R5E, PPP6R1, PRUNE1, PSD4, PSMB8, PSMC4, PSMD11, PSMD2, PSME1, PTP4A2, PURA, PURG, PXN, RABL3, RAD51D, RBMY2FP, RCAN2, REPIN1, RESF1, RFXANK, RGR, RGS11, RGS6,
RIT2, ROBO4, RPL27, RPN1, RPS15A, RPS24, RPS27, RXRB, S100A13, SAC3D1, SARDH, SCAF11, SEMA5A, SENP5, SEPTIN8, SFMBT1, SLC35A3, SLC35F2, SLC35F6, SLC37A1, SLC5A5, SLC5A7, SLC61A1, SLITRK3, SMIM14,
SMIM8, SMPDL3B, SMURF1, SNTB1, SORBS3, SORT1, SOX14, SPACA1, SPINT2, SUN1, SYNJ2BP, TACC1, TASOR, TBR1, TENM4, TET3, TFAM, TGFB1I1, TIMCC, TIMM50, TK1, TMEM160, TMEM248, TMEM50A, TMPO,
TONSL, TPR, TRAK2, TRIAP1, TRIM25, TTTY15, TUBA1B, TUBA1C, TWF2, TYMS, UBASH3A, UBE2A, UBTF, UGGT2, UPK3A, USP4, VASH2, WDR83OS, WNT16, WNT8B, YKT6, ZBED5, ZMYM2, ZNF443, ZNF586
